Silenced gene: SERBP1
Species: Homo sapiens
Database: CM4AI KOLF21J CRISPRi Gene Perturbation Atlas, Harmonizome

Up-regulated genes (247):
RGS22, SKIC2, TGM1, UTS2, PSKH2, LCP1, NAPRT, KDM4D, MTTP, DDX47, CHRNA9, FIBIN, SMARCA1, HCST, CERS3, SLC49A3, SEC14L3, TCN1, SLC26A8, SPI1, MEI1, TNS4, ZAN, HORMAD2, VWC2L,
TMEM40, PRR14, SLC22A10, CBLIF, FIMP1, PLCD4, SLC8A3, WDR45, VASN, HSBP1, BRINP2, LRRC8E, CLEC4D, LRTM2, C9orf152, OR2AG2, FAM163B, B3GALT2, CRHR2, ZFYVE27, PIK3IP1, MITF, ERFE, WBP2NL, PCDHGA7,
KLHL13, CDKN1C, HPCAL4, MLIP, CCDC74B, UFSP1, GAL3ST2, RPS21, TRIM74, MBLAC1, RELN, PLD6, SLC25A31, KLHL41, KLHL31, ZNF491, NPAS4, GOLGA6L10, DEFB136, HTR3E, ZFAND1, PM20D2, CFAP54, BHMT, CCL15,
ITPKA, GLRA1, H3-3B, ERVV-2, H2AZ2, DNAAF3, SHISAL2A, KXD1, UFSP2, NAT1, MARCHF8, IGSF22, EIF1, DCAF12L2, TMED6, PSMB4, PAPOLG, MB, MPL, SLA2, COL7A1, PKP1, RPL18A, SYCE3, CD36,
VWA2, ASB6, RPS23, BTN1A1, PVRIG, PAX7, RGS5, KCNJ10, RSPH6A, PTMA, MUC20, NXPE1, IL40, RPS15A, RETNLB, SYPL2, VWA7, GOLGB1, TEX29, SPATA31H1, ADAM7, CBARP, PLAC9, HMX3, CSPG4,
PLPP4, ADAM32, DEPDC4, HSPB9, C13orf46, CCNA1, BANF1, TAF7L, OR56A3, FOLR3, SLC22A6, GIP, C1orf105, VAV1, MYBPHL, ELOA, LTB4R2, RBM12, DDX21, ADAM29, OR7D2, ULBP3, KANK4, SLC25A45, TM6SF2,
ENTR1, BIRC7, GMNC, DMTN, SQOR, PTAFR, TMEM88, NAPSA, KCNA6, PLA2G5, OR6F1, LYG2, BRDT, CYS1, HNF1B, RAB25, PLAAT4, GPR146, ITGA10, GCSAM, MED9, CFAP299, SPRR2A, AMDHD1, PLAT,
NR1I3, MAGED4, TSSK4, GGT7, SLA, CLIP3, CAGE1, GPR62, SLC6A1, ANAPC11, CDK20, NXPH3, RHBDL2, HES3, SPMIP8, RPL30, LAMB4, AQP5, PPP1R21, RAC1, APOA2, NDUFA6, SLC52A1, SLC17A5, SPMAP2L,
CHRDL2, VEGFC, EPHX4, PLGLB1, PCDH20, MDGA1, CDH15, PTCH2, TAS2R43, H3-7, TEX11, ISL2, ZNF837, INHBB, OR2H2, WDR37, TLE6, SUPT6H, ZNF773, NFE2, C4orf50, LINC02798, CD7, SLC66A1, MAS1,
CLDN34, TRIM22, CFAP52, CCDC110, CTF1, LPIN2, MYL5, TMEM176A, SOX18, BBLN, ADCY4, EXD1, VCF2, TEKTIP1, H1-10, ZNF565, CRYAB, PRX, MTMR11, TMPRSS4, NAP1L2, MUC6
